Perturbed factor: SRSF9 (DataSet_02_13)
Species: Homo sapiens
Database: KnockTF
Method: differential expression after knockdown or knockout of a transcription factor or cofactor; direction is not given

Most changed genes, in the source's order (500):
KMO, ZNF836, PRUNE2, MCTP1, NR2F1, GLDC, SPOCK1, SLC22A1, ADAMTSL3, CYP4F3, ITIH3, ABCC6, CHRNB4, SLC30A2, STOX2, SGCE, ETNK2, PDE4D, WWC1, MN1, HHLA2, GLI3, PCDH12, AFF3, MEGF11,
ENPP6, IRGM, ATL1, SNORD22, SACK1E, SLC6A13, JAML, MCF2L, MAMLD1, IGSF9B, MMP2, SERPINE2, NEK10, VSIG1, SIGLEC7, COL20A1, ADAMTS17, UBASH3B, SULF2, DBIL5P, RASAL1, CES5A, KCNK2, HAL, DRC11,
CRB1, CFAP65, CPNE6, CD244, MSI1, ODAD3, CPA5, LAMB4, DUOX1, NBEA, GPR173, TSNAXIP1, RHBDL3, TREML4, PXT1, SLC25A27, ANO2, FGF9, HMGA2, DGKI, B3GALT5, LILRB3, RAB36, C9orf153, CNIH3,
FAM111B, PRDM16, ALCAM, RGPD8, VGLL1, CD4, VCAN, GJA3, DSC1, ST18, XIRP2, PRSS12, AMN, SAMD11, RNF125, CARMIL3, USHBP1, TGM3, CYP2J2, YAP1, TNNI1, ZNF667, SULT1C2, H2AC4, BIRC7,
AMPD1, RAB37, TRIM60, NEUROG2, AMIGO3, MPO, FRY, TRIM9, PPP4R4, PAQR5, CXorf58, NOD2, ROBO1, TLR10, TMEM132E, SLC9A9, MGAM, PLLP, KRT36, CRHR1, HAVCR2, CAGE1, C8G, SP5, ATP1A2,
BEST3, MARVELD3, PIK3R5, DUSP15, KIF26B, CLVS1, S100A14, MARVELD2, KCP, SCAMP5, H2BC3, PIGR, TGIF2LX, CCDC42, KIF19, SRSF9, MAJIN, ADAP2, HOXC13, IGFBP3, JCHAIN, ANGPT2, ITK, DLGAP3, TMTC1,
MIP, CLCA2, MDGA2, RTN1, GATA6, ROPN1L, NPAS3, ATP2B2, EVPL, ADAM18, PTPRM, CCDC149, KCND2, ZBTB7C, C5orf47, S100A2, HLA-A, FPGT-TNNI3K, PALM2AKAP2, MAGEA9, ACTA1, SCN4B, PMFBP1, CRB3, MMRN1,
ADHFE1, TMPRSS15, CDH12, FRMD4B, PRSS36, LAMC3, CYP2D6, PCYT1B, SLC14A1, ADCY1, TM6SF2, BOLA1, ESRP2, SYN2, LRRN3, GUCY1B1, ATP8B1, APC2, THAP10, HEY2, MYO10, GAS2, OR2C3, VENTXP1, CFAP299,
NAALADL2, ADCY10, APOC2, ARHGEF10L, KLHL4, DNAH6, ACE2, VEGFD, ZAR1, TAS2R60, TNS3, LRRC25, KANK1, BEGAIN, SH3RF2, TUBA3D, SLC6A4, PRSS23, KCNK7, RAET1G, ATP8A2, SYCE1L, LRRN2, FIBCD1, LTBP2,
RPLP0P2, CSTA, SERPINB8, TEKTIP1, PEG10, ROS1, MGAT4A, FER1L4, SEC14L5, SHD, MAN1C1, C10orf95, MYCT1, RNF112, XAF1, DAB2IP, GCM1, SPTBN5, MYOM3, KCNN3, CACNA2D4, FBXO43, NRG2, SLC1A7, PRKAA2,
CD200R1, VWA3B, KSR2, GAS1, NCCRP1, CNGA1, PCDHGB7, RTL1, MAP4K1, GALNT3, TRPV6, PRSS30P, CSF3R, RAB15, GALR3, EN2, INCA1, LOC730102, TMEM132B, IL17REL, GPR156, AQP6, MYOF, PROK2, CD302,
GSTA2, GPR179, ST14, DRC3, SEPTIN4, TTLL9, RSPH10B2, FADS6, LHFPL6, TMEM105, PDE6G, FSD2, SAMD13, HPN, CLIP4, CFHR3, NECTIN4, ACTC1, SEMA3E, SLC9A7, LGALS4, HES2, TBC1D26, SRCIN1, SNORA71A,
CEACAM21, MYBPC2, ZNF516, CKM, CCNA1, AGT, ARK2C, ADAMTS16, LGI2, FRMD1, FAM167A, FAM131B, JSRP1, CXXC4, BTNL3, CD14, KLF17, ATP8B5P, CSF1R, ANKRD35, MYADML, LOC284344, CATSPERB, TNNC1, FREY1,
NXN, CAMK2A, FJX1, NOXO1, CABLES1, GJA4, NKX3-1, LRATD2, SPATA9, MTNR1A, TNFRSF4, CYP21A2, CEACAM1, CDC42EP5, IL32, CES4A, TFPI2, RUNX3, TACR2, CYP2C8, SLC60A1, SIRPB2, EGFL6, ZFP91-CNTF, H4C2,
RSAD2, CLEC4M, MIA, SP140, LRP2, ST8SIA5, SLC6A12, TNFRSF11A, GASK1A, LYPD5, KLHL10, OR2A20P, CELP, FGA, S1PR5, TSHZ2, LEKR1, NRN1L, CLEC4A, PCBP3, SERF1A, CHST15, PDE9A, FAM131C, LCN12,
MTRNR2L8, CALR3, N4BP2L1, ESRP1, TUBA3E, TNFRSF6B, DTX4, RGS9, CORT, HEG1, LYNX1, NGFR, CRIM1, ENPP1, CAMK2B, TSHZ3, FGF8, RAB34, NECTIN1, TPD52, TNIP3, TMCC3, FERMT1, EYA1, CASP14,
LHX3, TECTA, UNC5A, AMOTL2, OPRD1, ABCC11, LDB3, KCNK15, GRIA3, NKX2-2, SOX15, DPP6, GUCY2D, DMGDH, PDE6A, CHIT1, TRPC4, FHOD3, PCNX2, EMILIN1, CYP11A1, BEST4, KCNH1, ALDH1L1, DCDC2,
TTBK1, BMP6, ABCA9, SLC34A2, VSNL1, GABRB1, SGMS2, SHOC1, OR51E2, SLC22A11, NLGN1, FAM153A, KRT78, PKHD1, CDK5R2, FAM170B, GRM8, ALX1, LCK, GPR132, SLC35F1, ZNF781, SLC2A10, CES1P1, TNF,
LOC153910, APOC4, DGCR5, PARP15, OSM, APOLD1, PRR5L, CASC2, AQP9, ZFR2, ALPL, NAV2, IL7R, AKNAD1, TRIML2, OR2AK2, MS4A4A, KLRC4, RYR2, C1orf21, GNMT, LY96, LENG9, ZSCAN23, GHRL,
SOX30, FGD1, HGD, TTR, SPP1, MX1, CATSPERE, CIMAP1C, TMEM170B, LRRC24, CMTM7, NDRG4, TREM1, P4HTM, CRISP3, MASP2, NRN1, KLK10, ANO3, NTRK3, F2RL1, GSDMA, ANKS1B, CATSPER4, GPX5
